# CPC006 HT115 6H-pnu 74654-80.0

Organism: Homo sapiens
Source: Enrichr library LINCS L1000 Chem Pert
Set type: genes differentially expressed after treatment with a drug or compound
Resource: https://clue.io/

Up-regulated or higher (84):
- ABCC8 (ATP binding cassette subfamily C member 8)
- AKAP13 (A-kinase anchoring protein 13)
- AKR1C2 (aldo-keto reductase family 1 member C2)
- ALDH18A1 (aldehyde dehydrogenase 18 family member A1)
- ANK2 (ankyrin 2)
- ASGR2 (asialoglycoprotein receptor 2)
- ASMT (acetylserotonin O-methyltransferase)
- ATAD2 (ATPase family AAA domain containing 2)
- ATN1 (atrophin 1)
- ATP5PO (ATP synthase peripheral stalk subunit OSCP)
- BAZ2A (bromodomain adjacent to zinc finger domain 2A)
- BRAP (BRCA1 associated protein)
- CALU (calumenin)
- CD164 (CD164 molecule)
- CD33 (CD33 molecule)
- CDK10 (cyclin dependent kinase 10)
- CENPN (centromere protein N)
- CLCNKB (chloride voltage-gated channel Kb)
- COCH (cochlin)
- CTDSP1 (CTD small phosphatase 1)
- CYP2A7P1 (cytochrome P450 family 2 subfamily A member 7 pseudogene 1)
- DENND2D (DENN domain containing 2D)
- DENND3 (DENN domain containing 3)
- DR1 (down-regulator of transcription 1)
- EDA (ectodysplasin A)
- EID1 (EP300 interacting inhibitor of differentiation 1)
- FAM215A (family with sequence similarity 215 member A)
- FOXG1 (forkhead box G1)
- G6PC2 (glucose-6-phosphatase catalytic subunit 2)
- GABBR2 (gamma-aminobutyric acid type B receptor subunit 2)
- GNAT1 (G protein subunit alpha transducin 1)
- GNG5 (G protein subunit gamma 5)
- GPRASP3 (G protein-coupled receptor associated sorting protein family member 3)
- GRM4 (glutamate metabotropic receptor 4)
- GYG2 (glycogenin 2)
- HAX1 (HCLS1 associated protein X-1)
- HBB (hemoglobin subunit beta)
- HDGFL3 (HDGF like 3)
- HNRNPA3 (heterogeneous nuclear ribonucleoprotein A3)
- IGF2R (insulin like growth factor 2 receptor)
- IGFALS (insulin like growth factor binding protein acid labile subunit)
- INTS9 (integrator complex subunit 9)
- IREB2 (iron responsive element binding protein 2)
- IRF1 (interferon regulatory factor 1)
- ISL1 (ISL LIM homeobox 1)
- ITM2B (integral membrane protein 2B)
- IVD (isovaleryl-CoA dehydrogenase)
- JUN (Jun proto-oncogene, AP-1 transcription factor subunit)
- KIF18B (kinesin family member 18B)
- KLF3-AS1 (KLF3 antisense RNA 1)
- KNG1 (kininogen 1)
- LHX1 (LIM homeobox 1)
- LILRB3 (leukocyte immunoglobulin like receptor B3)
- LMX1B (LIM homeobox transcription factor 1 beta)
- MFNG (MFNG O-fucosylpeptide 3-beta-N-acetylglucosaminyltransferase)
- NFX1 (nuclear transcription factor, X-box binding 1)
- NOX4 (NADPH oxidase 4)
- NRG1 (neuregulin 1)
- NVL (nuclear VCP like)
- OGFOD1 (2-oxoglutarate and iron dependent oxygenase domain containing 1)
- OGT (O-linked N-acetylglucosamine (GlcNAc) transferase)
- OSGIN1 (oxidative stress induced growth inhibitor 1)
- PDE4DIP (phosphodiesterase 4D interacting protein)
- PDS5A (PDS5 cohesin associated factor A)
- PHC1 (polyhomeotic homolog 1)
- PODNL1 (podocan like 1)
- RAB5A (RAB5A, member RAS oncogene family)
- SNTB2 (syntrophin beta 2)
- SYK (spleen associated tyrosine kinase)
- TG (thyroglobulin)
- TMED10 (transmembrane p24 trafficking protein 10)
- WWC2 (WW and C2 domain containing 2)
- ZNF132 (zinc finger protein 132)
- ZNF783 (zinc finger protein 783)
- ZNF787 (zinc finger protein 787)
- ZNF79 (zinc finger protein 79)
- ZNF839 (zinc finger protein 839)
- ZNHIT2 (zinc finger HIT-type containing 2)
- ZNHIT3 (zinc finger HIT-type containing 3)
- ZNHIT6 (zinc finger HIT-type containing 6)
- ZSCAN12 (zinc finger and SCAN domain containing 12)
- ZSCAN16 (zinc finger and SCAN domain containing 16)
- ZYX (zyxin)
- ZZEF1 (zinc finger ZZ-type and EF-hand domain containing 1)

Down-regulated or lower (81):
- ABHD17A (abhydrolase domain containing 17A, depalmitoylase)
- ADCY1 (adenylate cyclase 1)
- AGRN (agrin)
- AHNAK (AHNAK nucleoprotein)
- AKR1B1 (aldo-keto reductase family 1 member B)
- ALDH9A1 (aldehyde dehydrogenase 9 family member A1)
- ALDOA (aldolase, fructose-bisphosphate A)
- APOF (apolipoprotein F)
- ARHGEF2 (Rho/Rac guanine nucleotide exchange factor 2)
- ARRB2 (arrestin beta 2)
- ATP6V1E1 (ATPase H+ transporting V1 subunit E1)
- ATP7A (ATPase copper transporting alpha)
- AURKA (aurora kinase A)
- BDH2 (3-hydroxybutyrate dehydrogenase 2)
- BGN (biglycan)
- BHLHE40 (basic helix-loop-helix family member e40)
- BMP1 (bone morphogenetic protein 1)
- C2CD2 (C2 calcium dependent domain containing 2)
- CACNB1 (calcium voltage-gated channel auxiliary subunit beta 1)
- CASKIN2 (CASK interacting protein 2)
- CCL18 (C-C motif chemokine ligand 18)
- CCL5 (C-C motif chemokine ligand 5)
- CCND3 (cyclin D3)
- CD59 (CD59 molecule (CD59 blood group))
- CD7 (CD7 molecule)
- CDC25A (cell division cycle 25A)
- CDKN1A (cyclin dependent kinase inhibitor 1A)
- CHRNA3 (cholinergic receptor nicotinic alpha 3 subunit)
- CHST3 (carbohydrate sulfotransferase 3)
- CLEC1B (C-type lectin domain family 1 member B)
- CMA1 (chymase 1)
- COG7 (component of oligomeric golgi complex 7)
- CRIM1 (cysteine rich transmembrane BMP regulator 1)
- CRTAP (cartilage associated protein)
- CTNND1 (catenin delta 1)
- DAG1 (dystroglycan 1)
- DHDDS (dehydrodolichyl diphosphate synthase subunit)
- DHRS2 (dehydrogenase/reductase 2)
- DKK3 (dickkopf Wnt signaling pathway inhibitor 3)
- DNAH17 (dynein axonemal heavy chain 17)
- DNAJB12 (DnaJ heat shock protein family (Hsp40) member B12)
- DOK2 (docking protein 2)
- DPF2 (double PHD fingers 2)
- DRAP1 (DR1 associated protein 1)
- EIF1 (eukaryotic translation initiation factor 1)
- ESRRA (estrogen related receptor alpha)
- FGF18 (fibroblast growth factor 18)
- G3BP2 (G3BP stress granule assembly factor 2)
- GINS3 (GINS complex subunit 3)
- H2BC12 (H2B clustered histone 12)
- HEBP1 (heme binding protein 1)
- HFE (homeostatic iron regulator)
- HLTF (helicase like transcription factor)
- HOXA11 (homeobox A11)
- IARS2 (isoleucyl-tRNA synthetase 2, mitochondrial)
- IKBKB (inhibitor of nuclear factor kappa B kinase subunit beta)
- ITGB2 (integrin subunit beta 2)
- JADE2 (jade family PHD finger 2)
- KANSL1L (KAT8 regulatory NSL complex subunit 1 like)
- KIAA0509
- KYAT3 (kynurenine aminotransferase 3)
- LRP10 (LDL receptor related protein 10)
- LSR (lipolysis stimulated lipoprotein receptor)
- MAP3K4 (mitogen-activated protein kinase kinase kinase 4)
- MAPK13 (mitogen-activated protein kinase 13)
- MELK (maternal embryonic leucine zipper kinase)
- NALF2 (NALCN channel auxiliary factor 2)
- NIPSNAP1 (nipsnap homolog 1)
- NOP14-AS1 (NOP14 antisense RNA 1)
- PKLR (pyruvate kinase L/R)
- PLOD3 (procollagen-lysine,2-oxoglutarate 5-dioxygenase 3)
- PPP1R14B (protein phosphatase 1 regulatory inhibitor subunit 14B)
- RFC5 (replication factor C subunit 5)
- SATB1 (SATB homeobox 1)
- SLC35F2 (solute carrier family 35 member F2)
- SMC4 (structural maintenance of chromosomes 4)
- SOX11 (SRY-box transcription factor 11)
- TALDO1 (transaldolase 1)
- TARBP1 (tRNA guanosine 2 -O-methyltransferase TARBP1)
- TIMM9 (translocase of inner mitochondrial membrane 9)
- ZMIZ1 (zinc finger MIZ-type containing 1)
